Gene set: Genes Up-Regulated In The Astrocytes Of zQ175 KI Mice Vs WT At 6 Month Old GSE124846
Species: Mus musculus
Database: Enrichr library HDSigDB Mouse 2021
Study: GSE124846
Set type: gene signatures collected for Huntington's disease research
Resource: https://www.hdinhd.org/

Genes (169):
Abhd1, Abi3, Acaca, Acad11, Adamts6, Adora3, Ahi1, Aldh1a2, Ankrd23, Asl, Bmp7, Brinp3, Btk, C3ar1, Cachd1, Capn3, Cbx4, Cbx8, Ccar1, Ccdc141, Ccr5, Cd37, Cd84, Cdh10, Cdk13,
Chdh, Clec4e, Clk1, Cnr2, Col13a1, Cped1, Crtc3, Csf1r, Ctsw, Cysltr1, Dbi, Dkk3, Dock2, Dpp4, Drc1, Dsp, Enkur, Enpp1, Exo5, Faah, Fzd5, Galnt16, Ggact, Gna15, Gpam,
Gpr101, Gpr183, Gpr84, Gpx8, Greb1l, Gzma, H2bc6, H3c15, Hdac1, Heatr3, Hgf, Hhex, Hhipl1, Hip1r, Htr2c, Il17rb, Ildr2, Inha, Iqce, Irf3, Islr2, Itgal, Kcng1, Klhl14, Kndc1,
Kpna2, Lactb2, Lamc2, Lpcat2, Lrrn3, Map3k21, Map3k7, Map4k4, Marcksl1, Mfng, Milr1, Mri1, Msh6, Msi2, mt-Atp8, Mvb12a, N4bp2, Ncapg, Ncbp3, Nipbl, Nkg7, Nop56, Nup93, Oat, Onecut1,
Ovgp1, Pcdh10, Pcdh20, Pcdha11, Pcdhb17, Pcdhga2, Pcsk4, Pcyt1b, Phldb2, Pigt, Pik3cg, Pla2g4a, Plagl1, Polr1a, Polr2a, Pon2, Psat1, Ptp4a3, Ptpn1, Rasal3, Rbbp8, Rbp1, Rfx5, Rmdn2, Rnpep,
Rpph1, Rrbp1, Rsrp1, S100a1, Sec23ip, Selenoo, Sell, Sfmbt2, Slc13a3, Slc13a4, Slc1a4, Slc25a18, Slc45a3, Slc7a7, Slf2, Smc2, Smoc1, Snhg6, Sox11, Sp110, Sphkap, Spon1, Srebf1, Stx17, Susd3,
Suv39h1, Tagap, Tbccd1, Tcerg1, Tet1, Thbs2, Themis2, Timp3, Tmc3, Tmem119, Tnfaip8l2, Tnfrsf9, Tnnt2, Trpm7, Vill, Vwa5b2, Wnt10b, Wt1, Yipf2
